Silenced gene: GIGYF1
Species: Homo sapiens
Database: CM4AI KOLF21J CRISPRi Gene Perturbation Atlas, Harmonizome

Up-regulated genes (199):
ABHD12, ACTR2, ADAM18, ADAP1, ADGRG1, ADH6, ADRA1B, AEBP1, AIFM2, ANKS4B, ARC, ARGFX, ARR3, ARRDC5, ATP13A4, ATP2B4, BBS4, BTBD16, BTC, C18orf54, C1QL4, C2CD4D, C2orf80, C8orf74, CALML6,
CAPN6, CAPSL, CCDC198, CD1D, CD8A, CDK11A, CELF3, CHEK1, CLEC4D, CNTFR, COL17A1, CPHXL2, CPSF4L, CREB3L4, CRYBB2, CSNK2A2IP, CTF1, CTSE, CYFIP1, CYP26B1, CYP2F1, DCAF4L2, DMRT1, DVL3, ECM1,
EEIG2, EIF4ENIF1, EMILIN1, ENPP7, ENTPD7, EPHA5, ERICH6B, ESPNL, EVI2A, FAM216B, FAM3D, FAM90A12, FAM90A26, FAM9B, FER1L6, FGF9, FLT3LG, FNDC8, GCM1, GJA3, GPATCH1, GPR149, GPR61, GPR75, GSPT2,
HAO2, HBA1, HEATR9, HIGD2B, HLX, HMGN3, HRAS, HRH1, HSPB7, HTR3E, ICAM2, IFIT1B, IL25, INA, IRX4, ISLR2, KAZALD1, KCNMB1, KIF1B, KL, LDLRAD3, LIM2, LRRC3, LRRC46, LRRC56,
LRTM3, LY96, LYL1, MAB21L3, MAGEA2B, MC1R, MINAR2, MIOS, MOS, MRGPRX3, MRLN, MS4A4E, NDUFAF2, NDUFS1, NEU4, NIPSNAP3A, NR0B1, NUPR1, OR1C1, OR6M1, OR9H1, OSGIN1, OVOL1, PCDHA8, PF4V1,
PIK3C2G, PLA2G4E, PLG, PNPLA1, PODN, POLD4, POU2AF1, POU3F2, PRB1, PRH2, PROS1, PTGFR, RAB7B, RHBDF2, RHOJ, RIMBP2, RMND5B, RNPEP, SAMD7, SCAMP5, SCARF1, SCNN1D, SEMA3E, SERPINB3, SERTAD3,
SGMS2, SHC4, SLAIN1, SLC26A1, SLC2A3, SLC6A20, SLC7A4, SLCO1C1, SLFN12L, SLX1B, SNIP1, SORCS1, SPACA3, STMN1, SULT2A1, SUN2, SYBU, TAAR1, TAF9B, TAL2, TBCD, TIGD1, TMEM120B, TMEM132D, TMEM86A,
TMIGD1, TMIGD2, TNFRSF10B, TPH1, TPSD1, TRERF1, TRIM15, TRIM74, TRMT1L, TSPYL6, TTLL2, TULP4, UBR2, UNC45B, UNCX, USP39, UST, WDR87, WDR97, WFDC6, ZBTB6, ZNF771, ZNF875, ZXDC
